Organism: Homo sapiens
Source: Enrichr library LINCS L1000 Chem Pert Consensus Sigs
Set type: genes differentially expressed after treatment with a drug or compound
Resource: https://maayanlab.cloud/sigcom-lincs/#/Download

Up-regulated or higher (249):
A2M, ABCC5, ACLY, ACSM3, ACTN1, ADAM28, ADCY2, AGA, AK4, AKAP7, AKR7A2, ALDH5A1, AMZ2, ANG, ANXA10, ANXA6, APOH, ARL6IP1, ARMCX2, ARMCX6, ASH2L, ATP2B4, ATP5MC2, ATP5PD, AURKA,
BCHE, BCL11A, BFAR, BIRC5, BLNK, CACNA1D, CAMK2N1, CAPG, CAPZB, CARHSP1, CARMIL1, CBR4, CCNF, CD79A, CDC20, CDC42, CDK14, CELSR2, CENPF, CENPU, CEP63, CEP70, CIAO3, CIRBP, CKB,
CKS2, CLCN3, COG7, COPS7A, CPE, CPS1, CTSE, CXADR, CXCL8, CYP3A5, CYP4B1, DAXX, DCAF7, DCT, DCUN1D1, DDX21, DEFB1, DIRAS3, DKK1, DNAJC12, DNAJC7, DNAJC9, DNASE1L3, DNMT3B, DUOX2,
EAPP, ECM1, EIF2S3, EIF5, ELANE, ELOB, EMX2, FABP7, FAM162A, FCHSD2, FCRL2, FGB, FGFR4, FXYD6, GALNT12, GANAB, GNAS, GPM6B, GSTA1, GSTM3, HACD1, HLA-DOB, HLTF, HMGB2, HMGN1,
HNMT, HNRNPF, HPGD, ID1, IDH2, IGFBP1, IGFBP5, IGSF1, IMPDH2, INPP5F, IRF8, ITGB1BP1, JPT1, KCNJ16, KCNK3, KDM3A, KHDRBS3, KIF2C, KLF10, KRT10, KRT5, KRT81, LAMB1, LITAF, LMO4,
LRIF1, LSM5, LUM, MAGEA3, MAMLD1, MAP7, MARCKS, MARF1, MELK, MLH1, MLLT11, MRPS16, MS4A1, MS4A3, MSMB, MUC5AC, MZT2A, NCAPG2, NDN, NELFCD, NES, NME4, NMU, NOL4, NPIPB3,
NPR3, NPY1R, NTS, NUDT9, NUP85, NUSAP1, OLFML3, OSBPL10, P4HB, PARN, PBLD, PCCB, PCSK1, PDCD4, PDE4B, PDIA3, PDZK1, PEG3, PFN2, PLCG2, PLK1, PMEL, PNMA8A, PPOX, PRAME,
PRKACB, PRKCA, PRKCB, PROM1, PRPF4, PRSS21, PSCA, PSD3, PSMA7, PTTG1, PTX3, QPCT, RAB31, RBM3, RBM34, RETREG3, RGS4, RPS26, RPS4Y1, SCD, SCNN1A, SELENOP, SEPHS1, SERPINB9, SERPINE2,
SERPINI1, SH3BGRL, SKAP2, SLC15A2, SLC16A4, SLC2A10, SLC2A5, SLC35E3, SLC3A1, SLC4A1, SLC6A8, SMARCA1, SNRNP25, SORD, SOSTDC1, SOX11, SPAG4, SPINK4, SYT17, TARBP1, TBC1D9, TENT5A, TENT5C, TFPI, TIMM22,
TM4SF1, TM4SF4, TMT1A, TPX2, TRHDE, TRMT2B, TSNAX, TSPAN13, TUBA1A, TXNDC9, TYR, TYRP1, UBE2C, UBE2I, UBXN7, UPK1B, VAMP8, WFDC1, YWHAB, ZFP36L2, ZMYND8, ZNF274, ZNF652, ZWILCH

Down-regulated or lower (244):
NOTCH3, CST1, SLC12A2, AREG, TNFRSF25, GNA15, CCN1, PKP2, LAMB2, DNM3, E2F2, SSBP2, LYPD1, COL15A1, F13A1, CHST15, ITGBL1, FUT1, MUC16, EREG, NACC2, CD1E, RGS3, SNAP25, ZNF217,
FXYD1, FOSB, KLF13, ELOVL4, SERPINA1, TPPP3, C2CD2, COL21A1, AUTS2, FCGR2B, BCAM, TYMP, LTBP1, SFRP4, CCR1, DKK3, HSPG2, CDH5, SLIT2, JAG1, TIMM9, MTUS1, PLXNA1, GCH1, PDE4DIP,
MICAL2, CXCL5, TES, MPC2, ADAM9, CD163, MN1, RELB, CASP1, GAPDH, VWF, P4HTM, FCGR2A, AGAP1, MMP9, GSDMB, TMPRSS3, GAS7, CD93, DGKD, AQP9, CCL20, CALB1, PGGHG, RBM47,
TMEM147, ALDH3A2, TSPAN8, MFHAS1, EPHX1, FAP, VSNL1, GNLY, CTSZ, OLFML2B, TFAP2C, CD320, BGN, CLEC5A, FMO2, PRDX2, LTBP2, CEBPB, SLC1A3, CD14, TMEM176B, ST6GALNAC2, IKBKE, ZBED2, OSBPL3,
GOLT1B, KCTD12, HOMER3, APOBEC3A, PTP4A3, PTN, THBS1, LAP3, COMP, TRIM22, AOPEP, NCK1, ELN, TLR2, SLAMF1, GABRE, FUT8, CHI3L1, EMP1, RCAN2, NRIP1, RCBTB2, TPBG, POSTN, PRELP,
RECQL, GAS2, NDUFAF4, COL14A1, GIMAP6, IL27RA, RBCK1, PELO, CASP4, FXYD5, LUC7L3, HMOX1, NVL, COLEC12, ALDH2, GLUL, TRIB3, PRNP, MED21, IFI27, MYOF, DDX10, MAFB, COL6A3, HP,
SLC27A6, BRIX1, VDR, IFRD2, CALCB, STAB1, WFDC2, AP5M1, FBLN1, KLK6, APBB2, VSIG4, APOLD1, SPP1, CD9, LGR5, EPS8, IFI6, SUCLA2, PLXNB2, GREM1, PLEKHF1, HOXB6, RNASE1, IL32,
C3AR1, PIEZO2, SMAD7, MEST, SMG8, HPSE, NID2, SPRY1, SYBU, LPAR6, CCDC92, CXCL2, LARP6, S100A11, ATP1A1, LHFPL2, SOX17, UPP1, S100A8, FBLN2, MMP19, TUBB2B, EFEMP1, COL16A1, HMGCS1,
CLEC7A, HSPA6, SLC25A14, IFNGR1, MUC5B, ZNF586, TNFRSF10B, STK26, LRRC32, DLC1, CLIC5, CDKN1A, TCIRG1, RGL1, ISL1, TLR4, FCGR2C, MMP12, CST4, CFB, BIK, PDPN, PDGFRL, IFI30, S100A9,
SLC39A8, ITGAM, ADORA2B, EMC2, CCNB1, NR3C1, TPSAB1, UCK2, AHR, PGAM1, DSP, GAS6, WNT5B, TPST2, WASHC4, SPRY2, AEBP1, SLC34A2, IL7R

Gene set: Palonosetron
